Set: CRCGN016_MCF10A.TP53.M_24H:K06
Species: Homo sapiens
Database: Harmonizome dataset Carcinogenome Chemical Perturbation Carcinogenicity Signatures
Description: dibutyltin diacetate 11.2 um perturbation at 24 h in MCF10A.TP53.M (Carcinogenome)
Set type: small molecule perturbation
Association: gene-small molecule perturbation associations by differential expression of gene following small molecule perturbation
Measurement: gene expression by L1000 assay

Increased expression (1000):
CHIC2, HMOX1, TXNRD1, PTGS2, GLRX, OXSR1, AARS1, MLLT11, ABHD4, HSPA1A, DDX10, PSMD2, ARMCX3, DNAJB2, TP53BP2, SQSTM1, P4HA2, POLD4, CADM1, TERF2IP, KCTD5, NDEL1, SCRN1, MAP1LC3B, AP1G1,
LOC128125814, MTCH1, UGDH, LRP10, WIF1, GFPT1, CTSL, ACBD3, KEAP1, UBQLN2, ARHGEF2, ATF5, MCOLN1, VGLL4, SERPINB8, RAP1GAP, PDGFA, ATP6V0B, GCC1, RALA, TICAM1, IGF2R, TOMM34, LGALS8, GABPB1,
TRIB1, PPP1R15A, ABCG1, ATF3, IST1, ALAS1, UFM1, STX4, CYTH2, PMAIP1, NUCB2, DDA1, BIRC2, KRT34, GADD45B, DNAJC3, ODR4, STC2, ATP6V0D1, SCCPDH, LARP6, KCNK1, MKLN1, SPSB1, LRRC41,
FHL2, CDPF1, MSX2, CLTC, DNAJB9, GPKOW, CTSA, ULBP2, PGPEP1, KLHL21, BNIP3, NUP58, WIPI1, NCF2, AFF4, LAMC3, STIMATE, GABARAPL1, CEBPG, IFRD1, FKBP14, IGFBP3, PLEKHM2, OSGIN1, TIMP2,
ZNF212, ITCH, PNKP, PAF1, TFE3, CD55, DUSP14, JMJD6, TLE3, RND1, SLC7A11, IRF7, GBA1, SLC35B1, LYRM1, PCYT1A, NOSIP, CREB5, FEM1C, DERL2, GPATCH2L, C6orf89, GMEB2, RMC1, RNF114,
ZNF12, MAFG, TUFT1, ARMCX6, MON1B, SENP2, HYOU1, ATG2A, DLGAP4, SCAND1, PDXDC1, TM9SF2, EDC3, NIT1, SUCO, BNIP3L, MACO1, SPATA2L, SEC24A, MANF, GORASP2, IL23A, BTG1, RRAGC, SLC2A1,
KDM6B, EDN1, ISG20, RAB8B, SEPHS2, EIF5A2, EIF2AK3, CERS4, ABCC1, HSPA5, FICD, RIOK3, PPP2R2D, BSDC1, BCL7B, ERO1B, PMS2, BANP, FOSL1, HSPA1B, CCNJ, ST3GAL1, DYNC1LI2, PHKG2, SEC62,
RNMT, CALU, WDR25, GPATCH3, PPP2R5B, TOLLIP, RELB, ALOXE3, RAB5IF, NRBF2, STX5, XIAP, PAX8, TESK1, ARMCX5-GPRASP2, TOX4, RBBP5, TBPL1, CLDN4, TDP2, CDKN2D, PLSCR3, MAP1B, RYBP, NPC1,
KDM5A, ZC2HC1C, CCDC93, ZC3H15, UBE2H, PAOX, RHOG, PLAAT3, STAU1, EMC3, RHOC, ALKBH1, GOSR2, BDH1, MTMR12, ATF6, ZNF232, STAG3, UBFD1, EVA1B, TRIP12, UNKL, FTL, ARHGEF40, PRRC2C,
SQOR, MAP7, SPHK1, ELL, SNX11, CSRNP2, IL3RA, MSRA, DDX27, FABP3, MAPK7, BRAF, PSEN2, COQ10B, JUND, SMPD1, SLC44A1, SLC3A2, ANKRD11, TES, DUSP8, BRD2, ETS1, HBEGF, DAB2,
ARHGAP17, HERPUD1, SHC2, CANT1, RASAL2, TNPO1, HKDC1, SNW1, BECN1, DUSP3, CYB5R2, AKIRIN1, VPS11, PGCKA1, RAB32, TMEM140, RABEP2, PLEKHO1, GABARAP, KIF3B, PPARD, RAB11FIP5, IL11, ADAP2, IP6K2,
ATOSB, P4HA1, SEL1L, ANO1, RNASE7, TYROBP, TNN, MAD2L1BP, ZNF136, NUPR1, HSPH1, HSPA13, IBSP, ATG4A, NAA60, RAB11FIP2, ZCCHC2, HIVEP1, SOX9, GARS1, ARID5A, IL17B, RAP1B, MGRN1, CHPF2,
YAP1, DRAP1, PJA2, GRB2, BMP7, ZFP36, TMEM59, ZRSR2, SERINC5, IGHMBP2, ATG13, ATP6V1E1, KLF4, MAP4K4, PDLIM1, PI4KB, RNF25, ELMO2, OFD1, IGF2, CXCL8, MXD1, ZBTB43, TNFAIP8L2-SCNM1, SPTAN1,
KLHL24, CYP4F11, WSB1, PLAUR, AVPI1, CLDN14, CTNS, SEMA6A, BAMBI, H2AC19, COPB1, VEGFA, PLA2G15, ZBTB22, PLPP3, BRMS1L, PI4K2A, ABHD8, WDR45B, ITPRID2, INPPL1, RELA, CLN8, PKP1, UFC1,
CSRP1, IGF2BP3, UVRAG, WBP1L, CREB3L4, ALOX12B, ZNF586, VSIG2, CEBPA, LMAN2L, FOLH1, MFAP3L, GRAP2, IL33R, FZD8, CA6, PHF20L1, SPAG9, SUPT6H, ACSM5, TOM1, UBXN7, GALNS, RAB9A, CXCR4,
PRAMEF10, ISG15, RAB29, ADAM2, TSC22D2, SPRING1, OSER1, TNFRSF12A, GON4L, RNFT1, MYL9, CALCOCO1, MARCO, DENND5A, TXLNA, NFYA, PLEKHB2, SEC22B, IL36RN, CAMTA2, TMEM127, SDC3, TNFAIP1, SLC22A1, UBR4,
MYO5A, GDI1, DDX42, RAB21, FAM13B, RASA2, CREM, H2BC21, ATP6V0C, RLF, STUM, HYI, WIPI2, GMEB1, CDSN, CD2BP2, UBXN4, DLX5, ATP6V1F, ARAF, PXDC1, ACTR8, NEU2, DDRGK1, ADGRD2,
ABHD5, EIF5, ADAMTS9, MAIP1, TBX3, WDR26, MORC2, CHMP6, LIN37, CHAC1, ADM, GLP2R, ZBTB17, PPFIA1, FASTKD5, METTL22, TRADD, SLC22A2, ATXN3, LRRC8E, DSTYK, CCDC92, TTPAL, DNAJA2, SERINC3,
PFKFB4, PPP2R3C, CAB39L, CASP7, SENP5, TMUB2, CARS1, USP11, CYP2C8, NDRG1, GPC1, RUNX1, ZNF764, KIF26B, FAM32A, ANXA10, BTRC, FNDC3B, PCDHGA10, HSPA6, PHEX, WDR44, AKAP17A, RGS2, PDE8A,
STAT2, ERBIN, IFI27, ATP6V1D, UBN1, INPP5J, SMIM10L1, NAPG, CD300A, EML1, GABARAPL2, BET1L, LOC127933115, RCAN1, TRIM2, TOR1AIP2, HECTD3, DHX38, KCMF1, SLC39A14, GATAD2A, OSBPL2, NCK2, DENND2A, OSGIN2,
CEMIP2, ILRUN, NGFR, PPP1R11, CXCL2, RAB30, NEDD4L, COX6A1, TCP11, TRIB3, CDK5RAP2, SFT2D2, POMT2, CCDC9, CSGALNACT2, RBP4, FOSL2, IL17RA, ZFAND3, CDKN1C, GID4, TCHH, PRAF2, STK10, EHD1,
PEX19, TJP1, TRIM8, USP47, RTF2, ZNF345, CDK2AP2, TRAF6, VPS8, R3HCC1L, HYAL4, PLEKHM1, COPZ2, ULBP1, CCS, JUN, UBA6, OSTM1, GTPBP2, UPP1, CLCN5, CASP9, EGLN3, EVC, ZNF426,
AZU1, OPRPN, PPP1R13B, MAFF, SAP30L, ETV6, LHFPL2, SNX6, SLC35F5, MCUR1, FOXC2, TEC, SH2D2A, DDX24, AP5Z1, FBXL18, CLEC4M, SLC5A3, CLN3, YY1AP1, BRD4, HGD, DAPK3, ZNRD2, ADRM1,
SMURF1, LOC124905743, MPV17L-BMERB1, SLC30A3, MUC13, WASHC5, MDM4, SRP14, HSD17B14, CDIPT, LMTK1, PDCD1LG2, ELF4, PLIN2, PPP1R2, GPATCH2, ARAP2, MOBP, DGKE, DCHS1, SOX4, H2AC6, SLC2A10, NSUN3, VAT1,
IDUA, WDR55, CXCR5, RRBP1, ACTR3, PGAP6, KLF13, DKKL1, ARIH1, OS9, COPB2, HDLBP, H1-0, RNF11, SRP19, BCAS2, DENND3, ARHGEF18, TRIM45, IKBKG, KIAA0513, ENTPD7, SLC12A2, EFL1, WARS1,
LSG1, ARVCF, PLA2G2F, TOP3B, FCER1G, DLX2, CYP1A2, CFP, BCAS1, INO80B, EFNB2, SELE, DLG1, NDRG4, MMP7, WBP2, ZMAT5, PLEKHA2, IL6, PJA1, LOC124906748, MARCHF2, GPATCH1, CBX4, ZBED1,
DNAJC2, IER2, ADAM17, DPYSL4, LPA, PODNL1, LCE2B, ERCC3, OSBP, PSME4, PTPN21, CXXC1, CENPT, DLX6, WRNIP1, GPR45, RNF10, APOBR, LMTK2, AQP8, YIPF1, PCDHGA9, CLK3, NACAD, SP2,
VPS37C, NRG1, ANKRD44, KLC3, SARAF, USP36, ATP7A, SLC38A1, PTHLH, GLRX2, ZBTB40, PGRMC1, SLC38A7, ACAP2, SLC35F6, TERF1, CHD1, SLC33A1, CDC73, FGF20, UBAP1, DNAJA1, ARHGEF5, CLCN4, NFKBIB,
RAB8A, GOLGA4, SLC6A7, GBE1, MTNR1B, SPI1, ASB6, RHEX, PINK1, TMEM212, UAP1L1, VCPIP1, DCTN5, IFI6, RAPGEF2, TMEM208, CLCN7, ATP1B1, TRIM23, OCLN, CACFD1, SYTL3, SERTAD3, SAP30BP, COL9A3,
SLC6A9, PEX13, SECISBP2L, RING1, ABL2, KDM6A, ART4, TEX14, SBNO1, SAR1A, CIRSR, CHST10, OR51E2, ULK1, IL37, CBARP, PIGA, KDM3A, TINF2, CYTH3, UGT2B15, LIMS2, SMG1, BPGM, PROZ,
CCDC15, ZNF358, APOF, CHMP1B, LTK, UBQLN3, RAB3GAP1, DNAJB1, C4BPA, SDCBP, STX12, ARL14, MICU1, FUT4, PPP3R1, LRRN2, MATN2, RBBP6, CHD8, COL9A2, STAM2, SFMBT1, SPIN2A, HEY2, PRM2,
SMIM40, SLC7A2, EGFL6, CSRNP3, RNF113A, CSF2, ENPP1, NFAT5, MTNAP1, TLK2, CERT1, MORF4L2, MBD5, ATG101, CREBBP, ARFGEF2, ATP6V0E1, EDC4, CREB3L2, CCNE1, FIP1L1, DEF8, PEX16, PTN, ESS2,
ZHX2, DYNC1H1, SCN1B, FCN3, TMEM11, EIF3G, SNN, AP4E1, RASGRP3, F2RL2, EIF4G3, EGFL7, MEF2C, EXOC3, ZNF410, TMEM45A, P2RX4, CX3CR1, KIF16B, BTN2A1, CEP104, PHLDA3, DGKG, PCDHA10, SLC4A1AP,
TRMT61A, ATP9A, LIG4, FBXO7, LMO1, PTPRS, GALR2, UBA1, GCC2, B3GALT4, ADAMTS6, FBN2, RPN2, HCAR3, DCAF4, KLHL36, GATA2, INHBE, PLOD2, CUTA, MAPRE2, PPP1R9A, TCP11L1, KCNQ4, HTR2A,
MC4R, PPIG, B4GALNT1, MAP3K20, ANKRD37, STBD1, P3H1, RHOF, SGCA, IFT70A, PDK2, PI15, CLIP4, HSPA9, MNMIP1, NOMO3, MBD1, COLEC10, ZNF821, ARG2, APOBEC3F, F11R, IP6K1, AMN, RAB27B,
C1QL1, MSX1, APH1B, ZFYVE9, CLIP2, RSRC2, SPAG7, IL10RA, ZGPAT, RUBCN, KDM4D, GAREM1, TBCC, HOXC5, TOR1B, LONRF3, RB1CC1, NRN1, SPON2, NEFL, EYA4, DEDD, SEC24D, LIF, DNAH17,
TMEM184C, SEMA5A, LILRB5, CYP11B2, PPIB, TPP2, SPTLC2, ZFP69B, EMILIN1, LUC7L, AQP9, AFM, PF4V1, CAPN11, CIDEC, FAM110B, ACVR1, IL36G, DYNC1I1, TRIO, LNPEP, TMEM144, ADAP1, CABYR, SNF8,
HSPB8, CABP5, OPLAH, MS4A12, TRIM25, RNF122, PSEN1, MOG, JMJD1C, GOLGB1, ATP5F1E, SYNJ2, SIRT1, CNRIP1, UBE2Q1, MED8, TAF13, FGF3, SHTN1, DOT1L, PTPRR, FBXL12, EIF2B2, GPR137B, ALDH8A1,
PRAMEF13, SERP1, MAG, RBM22, HBA1, NR1I3, IKZF5, RPS6KA6, STC1, FGF1, SLC47A1, PRSS50, AHCYL2, DRC9, BEGAIN, MAFK, COL2A1, EPHA4, SYNM, GADD45A, PNPLA2, HPS1, ABLIM3, GJB1, SNIP1,
DENND5B, NXPE4, C4BPB, ADCY1, JOSD1, CCL15, EFR3B, NUBP2, P3H2, CHMP4B, KLC1, NINL, ACOX1, PSMD7, CAMSAP2, KIAA1614, AAR2, GRAPL, PHF20, MKRN1, ADGRG3, TTLL7, SYT12, ACADS, MID2

Decreased expression (1000):
DDIT4, PCNA, CDC20, S100A8, CCNB2, MSMO1, MYC, UBE2C, BZW2, CCNA2, CDK1, POLE2, MAD2L1, SESN1, TSEN2, FABP5, CDC25B, DCK, TIMM9, PSRC1, FDFT1, STMN1, CETN3, RUVBL1, PAFAH1B3,
PLK1, HDAC2, CD320, SH3D19, IARS2, PYGL, CDK4, HMGCS1, PSME1, HMGCR, DLGAP5, KIF20A, KIF11, RPIA, CRTAP, ALDH7A1, NIPSNAP1, AURKB, TRIP13, HMMR, ANKRD10, MELK, GLOD4, INSIG1, BIRC5,
TMEM109, TOP2A, C1QBP, MCM6, SLC37A4, ACOD1, NSDHL, DDB2, DNTTIP2, ALG6, KIF4A, GALE, NCAPD3, UQCR10, HSD17B11, GPD1L, CDC45, PSIP1, CCNB1, SLC35F2, TARBP1, SLC29A2, NUSAP1, TSPAN6, PDSS1,
RACGAP1, B4GAT1, SIGMAR1, HADH, CDCA3, ACY1, FGFBP1, DHRS7, TP53, HMGB2, ASF1B, TRAP1, NISCH, SNRPA, PCLAF, DFFB, GINS2, DUT, BCS1L, FAT2, S100A4, ISOC1, ITGB3BP, AKR7A2, CENPU,
PBK, NUP37, LTA4H, TROAP, SUV39H1, NUP85, CENPA, MCM3, UBR7, SREBF2, MIS18A, IMPDH2, DNAAF2, GALNT14, STK25, HAUS4, HMGN4, RNPEP, LSM6, PAXIP1, TMEM43, PUS1, CISD1, MYCBP, AURKA,
RRM2, PMS1, FKBP3, PTTG1, TKT, SLC25A10, PSMG1, FASN, MMS19, ADSL, DHFR, CKMT1A, KIF18B, CYP51A1, FAM216A, SNUPN, PAQR4, ALDOC, CDKN3, ICAM3, NCAPD2, ST6GALNAC2, NHP2, OIP5, SOAT2,
LINC02762, HNRNPF, IFRD2, MCM7, TSPAN4, FBXO5, NCAPH, MRPL16, NEK2, AGL, MYBL2, MTHFD1, TACC3, MPHOSPH9, YEATS4, PRPF4, ERAP2, LAS1L, DERA, AAAS, SQLE, CPOX, IDI1, RSU1, S100A14,
ABCE1, CCNG1, OAT, ETFB, FANCI, MCM5, CDT1, PFKM, TRMT5, MAP3K6, MRPL3, CSTF3, NUP133, NUP93, APEH, TMEM14A, NDC1, CCNF, COASY, TM7SF3, TNFRSF6B, MSH2, NTHL1, NFYB, TMX1,
GINS1, MRPL12, ASPM, ACLY, MCM4, RPL29, RPA3, NLRP4, DEPDC1, NOP16, ZWINT, NDC80, CRYZ, IGFBP7, MED24, GPSM2, NTAQ1, CLCA2, SMARCD2, FKTN, TMEM50A, MAB21L4, LMNB1, NDUFA7, SDHAF3,
RLIG1, RFC2, FBL, CEP55, TSC22D3, COQ2, ANAPC1, EIPR1, POLD1, PA2G4, LSM2, ENTR1, MRPS27, ATP5F1A, TOMM6, ECD, PLCB3, RUSC1, VRK1, STAT3, TUBG1, FKBP5, KYAT3, DPYD, NSMCE4A,
NPM3, PCNT, BTN3A2, SLC1A3, DHCR7, TTC27, DNMT1, RFC3, TPCN1, DSCC1, ACYP1, TFDP1, HLTF, MCM10, UCHL5, CSK, PPIC, TATDN2, PIK3R4, NME1, COX16, LAPTM4B, CCDC51, POLR2F, LRIG1,
COG7, TK1, GCN1, UNG, CBX3, MTFR1, RPS8, LSM4, RAPGEFL1, LETMD1, CCNB1IP1, PRKX, RUVBL2, IPO5, SERPINF1, NCAPG2, ATP5MC1, MGST2, APPL1, RMI1, PRDX4, STOML2, UBA2, COQ3, HNRNPDL,
APOBEC3C, TMEM187, TRAPPC12, MAK16, CPNE3, MEN1, PIBF1, NIPSNAP2, POLA2, PIGF, GPHN, NDUFB6, GEMIN4, SINHCAF, GTF2H5, FXN, POLE3, NOLC1, CLNS1A, CDCA8, CENPM, CCP110, ORC3, TMA16, SSBP1,
IARS1, MRTO4, TRIM22, FBXL4, RPL10A, SDHB, XPC, TXNRD3, C2CD5, PCF11, UXT, QARS1, CD58, SERPINB3, STN1, TPX2, UBAC1, SNRPG, DNPH1, PPIH, HNRNPD, KLHDC2, PCYOX1L, EIF4EBP1, IPO4,
CCT7, DDX50, PRC1, TMEM120B, FERMT1, NASP, TFB1M, NAT10, RHOT1, S100PBP, TGFBR2, WDR12, RRP9, RFC4, PARPBP, CLN6, AUH, TTK, MRS2, PPA2, MECR, FASTKD3, GJB5, EXOSC8, ATRAID,
PPM1G, UBA3, DTYMK, WDR3, DDHD2, WASF1, PDHB, HNRNPA2B1, REEP5, FEN1, NUP210, CNIH1, TIMELESS, DBF4, THAP11, LIAS, SNRPD2, PIH1D1, DNAJC15, POLA1, IMPACT, NT5DC2, HMGN2, SDHD, PRKDC,
DHTKD1, SF3B3, EOGT, SLC2A4RG, COG2, RNPS1, ICMT, PTCD3, SLC30A9, IFITM3, GART, LXN, SPC25, HMGN1, ZNF692, TMEM33, DKC1, ITGAE, NUP54, SCD, NOC2L, ACOX2, CRNN, GAR1, IMMT,
FAM3C, FANCG, NCAPG, MRPS16, KIAA0586, NUP107, RALGDS, TMEM97, MACROD1, NUP205, LSM3, P3H4, TSPO, CIRBP, RPL36A, ATP5F1D, MDC1, WDR18, GSTM5, PIGN, EXOSC5, LDLR, PRMT1, H2AZ1, RBMX,
MCUB, UBE2G2, NR2F6, LPIN1, PCDHB11, LARS1, SYPL1, DPP8, LOC128966570, SCGB1D1, PUM2, TRIM14, PSTPIP2, GNG4, CDC7, ST8SIA1, POLE, GTPBP3, MAT2B, ZMYM3, SNU13, RPL14, CSTA, HMGA2, TUBGCP3,
ASCC3, CCDC169-SOHLH2, TMPRSS11D, EZH2, EEF1B2, F2R, CBY1, BRIX1, XPO1, SCAP, MATK, PFAS, CKAP2, SARS2, MFF, BLCAP, SERPINB1, RSAD1, SNRPF, PRKCH, RABEPK, HEATR3, DEPTOR, FBXO17, PLEKHJ1,
PADI1, CAPN15, HYAL2, RNF130, ACSL3, CEL, DNM1, PON2, SGK1, STEAP3, AGPAT1, THOC7, WDR43, POLM, TYMS, SUCLG2, ANXA7, LY6D, PDCD2, ELP4, TMEM267, SSRP1, RWDD2B, NEIL3, KRT4,
ASH2L, POLR2I, NMU, ZFP30, GRSF1, TFB2M, SKIC8, TUSC3, RXYLT1, ANP32A, THYN1, SAMM50, MYO5C, CETN2, SLC27A5, HAUS7, TMEM165, CDHR1, HJURP, APOO, ERLIN2, RYK, TTLL12, AP5M1, RFC5,
ARL6IP5, SMYD5, WDR74, PEX7, ASB13, DPM3, TAF15, RPL22, GTSE1, ANAPC5, PCCB, SRSF2, KRT13, FBXO3, DARS2, NPR2, GMPR2, MCMBP, GET1, PPA1, CHAF1A, TMEM164, GEMIN2, SNRPE, ADAM15,
MAT2A, VBP1, ELOVL6, PCMT1, TCTN1, CAMK2G, NUDT3, COPZ1, DONSON, TCOF1, RPL39L, THEM6, PAICS, NARS2, RPL18, CA9, RPUSD2, LPCAT4, CBR4, METTL8, COA1, TRAPPC4, OXLD1, CKS1B, PHKB,
DLAT, XRCC6, DNAAF5, GEMIN6, GPX3, ENTREP3, AZIN1, KAT2A, DEK, CS, FANCC, MGP, NLE1, SLC25A12, HACD2, SRMS, ZNF83, KIFBP, WASF3, DDX1, REEP4, OXSM, PMPCA, CEP83, NUP62,
ARRB1, APIP, FOXM1, ELAVL1, ZDHHC6, TMPO, ANP32B, THG1L, RPL12, MACROH2A2, GLT8D1, PHB2, DTX2, G6PC3, CUEDC2, BLVRA, PAAF1, HSD17B8, MDH1, BTBD2, GCSH, WDR82, ADISSP, TMEM231, LOC124907782,
STX10, TNS2, DPY19L4, NIT2, HSPA14, CYCS, RBX1, TSFM, RPL17-C18orf32, MRPL44, POMK, LGALS3BP, ANP32E, GSTA4, POLG2, POGLUT1, LYPLA1, ANXA4, UROS, PRCP, NUP43, TSPAN14, COMMD8, DHCR24, DTL,
DDX54, SCGB1A1, PADI3, ALDH1A3, SLC7A5, CD82, DUOX1, FJX1, RLIM, SRD5A1, HMGB3, SMC6, KCTD3, RRP1B, GTF3A, DZIP1, SCYL3, CAV2, DPYSL2, EFEMP1, SPPL2A, ERCC6L, ITGB5, MVD, RBL2,
TCEA2, ESD, PARP2, CAND1, RPL35, USP5, SELL, DHRS11, ALG8, ZNF451, LRPPRC, FIS1, RAB38, ACACA, CHEK2, EPHA1, TRMT11, SNRPD3, ZBTB16, RPL4, INTS8, PSME2, PRMT3, PITX1, ANKRD28,
RPL23, ERG28, MCRS1, PDK4, ENOPH1, CPT1B, BRCA1, SPAG5, NOP56, FBXL2, H2AJ, NFKBIA, PEX12, TBP, PPP1CC, TMT1A, RECQL4, HMGB1, LRBA, ESPL1, MT1X, SF3A3, U2SURP, KIF23, CYP4F12,
TM2D3, MRPL42, STOM, TMEM14B, RABGGTA, CYTL1, COMMD3-BMI1, TRIP10, PPRC1, RAN, PLAC8, FZD6, AKAP11, HPRT1, GATD3, PRPF38B, ECI1, SUMF2, EML3, TIMM23, FHIT, RPS29, RFWD3, NDUFS7, RPS9,
VANGL1, CBX5, DNM1L, SUOX, CDC25C, LOXL1, MRPL17, TMEM135, FHL5, TUFM, DCAF10, EMP2, TASOR, FAM193B, SAC3D1, LMNB2, ALDH3A1, RPL26L1, SVEP1, FAN1, CD46, TTC13, SERPINB6, TP53RK, RIOX2,
ESRRA, UCKL1, PIP4K2B, HIKESHI, PSMB8, APOLD1, GLB1L2, TMPRSS11E, NHERF1, P2RY2, CASC3, UBE2D1, CHEK1, ZNHIT3, CILP, EI24, RAB11A, YKT6, DCAF6, GALNT12, MAGEA12, TIA1, DSE, POLR1A, RPS5,
SCARB1, TOMM22, MFAP5, IFITM2, VDAC3, MRPS18B, SLC68A1, FAR2, AUNIP, CYFIP1, POLR3K, ZNF280D, PARG, PAM16, SDAD1, SRSF3, GTF2A2, KRT15, CCT6A, KIF15, CUTC, SPCS1, BSPRY, PRKCB, CLPP,
CTDSPL, PSPH, ZFAND1, EIF3D, CCT4, ENOSF1, TOGARAM1, HLF, POLR1D, PXMP4, SLK, STK39, TTC19, SPARC, MT2A, MRPS33, PLGRKT, KDELR1, ACSL1, EIF4E, EIF4B, TRAPPC11, CHRDL1, INTS11, AQP3,
RAB4A, PAK4, GPR87, ZNF260, METRN, MDFIC, TRAPPC13, ATP5F1C, TMEM243, GPR171, RETSAT, HACD3, TMCO6, TCTN3, RPH3A, KIFC1, FLOT2, TRIM28, EIF3M, CAV1, MRPL39, PEX10, PIMREG, CSE1L, NELFB,
PTGDS, CCNI, PER1, MPZL1, AKT3, SPDL1, AHCY, PCTP, APRT, PCBP4, TUBB6, DCPS, HACL2, PAK1IP1, PSMA3, MREG, KDM1A, METTL1, CUL4A, ATP5PB, PSMB9, DENND2D, RPAP1, NME4, PHB1,
POLR2K, ZNF76, ITK, DAG1, SRSF7, GGH, TIMM50, ACOT7, NDUFS3, ZC3H4, USP19, EIF3E, EBNA1BP2, NOL8, UBE3C, CCDC25, RPL36AL, PSMG2, CABIN1, SMC4, PABPC4, VDR, ACTR1B, CKS2, PHACTR4,
CENPS-CORT, TMEM35B, CDC23, IGLL1, GTF2H4, LRRC40, ADH5, TRIAP1, MAP3K5, CDK7, NEK4, ALDH18A1, PLSCR1, NR3C1, WDR37, ARHGEF9, UNC119B, TMEM38B, UBR5, ARB2A, CASP8AP2, TRIM44, LAMB1, NUFIP1, SLC25A3,
NELFCD, SLC25A32, GTPBP8, SLC6A15, CSNK1G2, CDC42EP4, PDIA5, PEX6, VIM, CAMKMT, QTRT1, INTS13, HEATR1, ACTL6A, GNPAT, RARRES1, IVNS1ABP, MANEA, FRG1, DET1, LGR4, CZIB, ATP1A4, RPL9, GAS1
